# LJP006 MCF10A 3H-mitoxantrone-10

Organism: Homo sapiens
Source: Enrichr library LINCS L1000 Chem Pert
Set type: genes differentially expressed after treatment with a drug or compound
Resource: https://clue.io/

Up-regulated or higher (29):
ABCC5, ADD3, AGR2, ALDH5A1, CA12, CDC50B, CDH1, CDH11, CLDN10, CYB5A, DNAJC12, GALNT1, GAS6, GPX3, GSE1, H1-2, H2BC12L, HOXC6, IGHM, IGLJ3, MAGEA3, NPR3, PLS3, PPDPF, REG1A,
SELENOW, SLC1A1, SOX4, TPGS2

Down-regulated or lower (81):
- A2M (alpha-2-macroglobulin)
- ADRB2 (adrenoceptor beta 2)
- APOD (apolipoprotein D)
- AZGP1 (alpha-2-glycoprotein 1, zinc-binding)
- CCL5 (C-C motif chemokine ligand 5)
- CCN3 (cellular communication network factor 3)
- CD200 (CD200 molecule)
- CDKN1B (cyclin dependent kinase inhibitor 1B)
- CEBPB (CCAAT enhancer binding protein beta)
- COL15A1 (collagen type XV alpha 1 chain)
- COL4A5 (collagen type IV alpha 5 chain)
- CTSK (cathepsin K)
- CXCL13 (C-X-C motif chemokine ligand 13)
- DDIT4 (DNA damage inducible transcript 4)
- DNAJB1 (DnaJ heat shock protein family (Hsp40) member B1)
- DUSP4 (dual specificity phosphatase 4)
- DUSP5 (dual specificity phosphatase 5)
- DUSP6 (dual specificity phosphatase 6)
- EGR2 (early growth response 2)
- EGR3 (early growth response 3)
- EIF5 (eukaryotic translation initiation factor 5)
- FOSL1 (FOS like 1, AP-1 transcription factor subunit)
- FOXC1 (forkhead box C1)
- FOXF2 (forkhead box F2)
- FRMD4B (FERM domain containing 4B)
- GDF15 (growth differentiation factor 15)
- GNAS (GNAS complex locus)
- GZMA (granzyme A)
- HES1 (hes family bHLH transcription factor 1)
- HOXA5 (homeobox A5)
- HSPA6 (heat shock protein family A (Hsp70) member 6)
- HSPA8 (heat shock protein family A (Hsp70) member 8)
- HSPH1 (heat shock protein family H (Hsp110) member 1)
- IER2 (immediate early response 2)
- IER3 (immediate early response 3)
- IFI27 (interferon alpha inducible protein 27)
- IFNGR1 (interferon gamma receptor 1)
- IGF1 (insulin like growth factor 1)
- IGFBP6 (insulin like growth factor binding protein 6)
- KIF14 (kinesin family member 14)
- KRT14 (keratin 14)
- KRT23 (keratin 23)
- KYNU (kynureninase)
- LGALS1 (galectin 1)
- LITAF (lipopolysaccharide induced TNF factor)
- LOC100505650
- LPAR6 (lysophosphatidic acid receptor 6)
- LYZ (lysozyme)
- MCTP1 (multiple C2 and transmembrane domain containing 1)
- MMP7 (matrix metallopeptidase 7)
- MYC (MYC proto-oncogene, bHLH transcription factor)
- NDRG2 (NDRG family member 2)
- NEFH (neurofilament heavy chain)
- NET1 (neuroepithelial cell transforming 1)
- NFKBIA (NFKB inhibitor alpha)
- NIBAN1 (niban apoptosis regulator 1)
- NKX3-1 (NK3 homeobox 1)
- OGN (osteoglycin)
- PARP2 (poly(ADP-ribose) polymerase 2)
- PEG10 (paternally expressed 10)
- PIK3R1 (phosphoinositide-3-kinase regulatory subunit 1)
- PLK2 (polo like kinase 2)
- PRKACB (protein kinase cAMP-activated catalytic subunit beta)
- PTN (pleiotrophin)
- RGS2 (regulator of G protein signaling 2)
- RND3 (Rho family GTPase 3)
- S100A2 (S100 calcium binding protein A2)
- SCGB1D2 (secretoglobin family 1D member 2)
- SCGB2A1 (secretoglobin family 2A member 1)
- SCGB2A2 (secretoglobin family 2A member 2)
- SGK1 (serum/glucocorticoid regulated kinase 1)
- SLC38A2 (solute carrier family 38 member 2)
- SLPI (secretory leukocyte peptidase inhibitor)
- TFAP2A (transcription factor AP-2 alpha)
- TGFBR2 (transforming growth factor beta receptor 2)
- TGFBR3 (transforming growth factor beta receptor 3)
- TIPARP (TCDD inducible poly(ADP-ribose) polymerase)
- TNFAIP2 (TNF alpha induced protein 2)
- TSPYL5 (TSPY like 5)
- ZEB1 (zinc finger E-box binding homeobox 1)
- ZNF232 (zinc finger protein 232)
